Organism: Homo sapiens
Source: Harmonizome dataset LINCS L1000 CMAP Signatures of Differentially Expressed Genes for Small Molecules
Set type: small molecule perturbation
Association: gene-small molecule associations by differential expression of gene following small molecule perturbation
Measurement: gene expression by L1000 assay

Increased expression (41):
- CYFIP2 (cytoplasmic FMR1 interacting protein 2)
- GPC3 (glypican 3)
- MAP1B (microtubule associated protein 1B)
- TSPAN13 (tetraspanin 13)
- SEMA3A (semaphorin 3A)
- ADIRF (adipogenesis regulatory factor)
- OSBPL10 (oxysterol binding protein like 10)
- GREM1 (gremlin 1, DAN family BMP antagonist)
- NEBL (nebulette)
- TOB2 (transducer of ERBB2, 2)
- C3 (complement C3)
- CPA3 (carboxypeptidase A3)
- RPA3 (replication protein A3)
- AUTS2 (activator of transcription and developmental regulator AUTS2)
- MMD (monocyte to macrophage differentiation associated)
- CYBA (cytochrome b-245 alpha chain)
- CD24 (CD24 molecule)
- TGFBR2 (transforming growth factor beta receptor 2)
- TTN (titin)
- AQP1 (aquaporin 1 (Colton blood group))
- SMAD3 (SMAD family member 3)
- ABCA1 (ATP binding cassette subfamily A member 1)
- FBLN5 (fibulin 5)
- SLC39A8 (solute carrier family 39 member 8)
- EPB41L3 (erythrocyte membrane protein band 4.1 like 3)
- TOX3 (TOX high mobility group box family member 3)
- CTSC (cathepsin C)
- STAR (steroidogenic acute regulatory protein)
- CAMK2N1 (calcium/calmodulin dependent protein kinase II inhibitor 1)
- GATA6 (GATA binding protein 6)
- VAT1 (vesicle amine transport 1)
- NR2F2 (nuclear receptor subfamily 2 group F member 2)
- PEG10 (paternally expressed 10)
- PRKAR2B (protein kinase cAMP-dependent type II regulatory subunit beta)
- QPRT (quinolinate phosphoribosyltransferase)
- IL6ST (interleukin 6 cytokine family signal transducer)
- FOXF1 (forkhead box F1)
- S100A11 (S100 calcium binding protein A11)
- 1060P11.3
- CEACAM6 (CEA cell adhesion molecule 6)
- MVP (major vault protein)

Decreased expression (23):
- ADI1 (acireductone dioxygenase 1)
- ALDH5A1 (aldehyde dehydrogenase 5 family member A1)
- ARG2 (arginase 2)
- CHI3L1 (chitinase 3 like 1)
- CLPX (caseinolytic mitochondrial matrix peptidase chaperone subunit X)
- CYP1B1 (cytochrome P450 family 1 subfamily B member 1)
- EPHA3 (EPH receptor A3)
- FKBP1B (FKBP prolyl isomerase 1B)
- GTPBP8 (GTP binding protein 8)
- HCAR3 (hydroxycarboxylic acid receptor 3)
- IL6R (interleukin 6 receptor)
- KLF11 (KLF transcription factor 11)
- KLK11 (kallikrein related peptidase 11)
- KRT14 (keratin 14)
- LIG1 (DNA ligase 1)
- MAGEA4 (MAGE family member A4)
- MEOX2 (mesenchyme homeobox 2)
- ODC1 (ornithine decarboxylase 1)
- RORA (RAR related orphan receptor A)
- RPS6KA1 (ribosomal protein S6 kinase A1)
- SORBS3 (sorbin and SH3 domain containing 3)
- TP53 (tumor protein p53)
- ZMYM2 (zinc finger MYM-type containing 2)

Gene set: BRD-K17743125_belinostat_A375_24_h_0.04_um
